LJP007 A375 24H-BMS-777607-10
Homo sapiens, Enrichr library LINCS L1000 Chem Pert

Set type: genes differentially expressed after treatment with a drug or compound
Resource: https://clue.io/

Up-regulated or higher (128):
SPON2, GAS1, SCP2, FGFR2, SAMSN1, LIMK2, ZMAT3, TRIM22, SOCS2, PLXNB2, GBP1, ALDH5A1, GNAI1, CSRP1, PBXIP1, MMP11, ETS2, LGALS3BP, COL5A1, TCTA, TLE4, GDF15, SKIC8, S100A4, RUNX1T1,
COL4A5, NUPR1, RHOV, SERF2, CKB, MXRA5, SULT1A1, ANXA4, CLDND1, TPP1, SLC39A6, FOSL2, GPX1, SH3YL1, PSMB9, UBA7, GSTA4, ADH5, TP53TG1, COL1A1, GYG2, BEX1, COL11A1, PLPP1, CCNG2,
RGCC, MINDY1, PTGS1, SEMA5A, SLC2A3, DDB2, HNMT, SERPINB9, SIL1, ATF3, MAGED2, MID1, ATP1A2, WDR13, MVP, GPM6B, COL21A1, EGFL6, CCND2, SESN1, NR4A2, MTSS1, ABCC10, SELENBP1, OLFML3,
RPS27L, FGFR3, HLA-E, WIPI1, SCNN1A, RADX, SPON1, ADD3, TP53I3, OLR1, MSRB2, RARRES2, NPDC1, NREP, GOLGA8B, COPS7A, BEX3, ASS1, IDH1, LYPD1, ATP5PD, FDXR, PTN, SHC1, TST,
WLS, SMPDL3A, PDLIM7, SORD, AOPEP, GBP2, SLC67A1, RHOBTB3, SOX4, OSR2, C14orf132, ADIRF, MME, CDKN1A, HCFC1R1, SST, CASP1, DCN, FBLN1, CHAC1, ORAI3, PDGFD, SSPN, MAGED1, PDGFRL,
MEIS1, DMAC2L, ZDHHC11

Down-regulated or lower (105):
ACKR1, ALDH1A3, AMIGO2, ANO1, AQP1, BCL2A1, C7, CA12, CCL18, CCL19, CCL21, CCND1, CD24, CD79A, CDC25A, CDS1, CHI3L1, COL4A2, CTSH, CTSZ, CXCL1, CXCL14, CXCL5, CXCL6, CXCL8,
CYP1B1, DKK1, DNASE1L3, EIF4G1, ELAVL1, ELK3, EPHA3, FGFBP1, FN1, FOSL1, FSTL1, G0S2, GALNT14, GINS2, GNA11, GPX3, GRWD1, H2AC8, H2BC8, H4C3, HAT1, HDGFL3, HES1, HOPX, HOXA5,
HOXC6, HS3ST2, HSPA8, HSPH1, IGHM, IPO13, KCTD12, KPNA3, KRT5, KRT6B, KRT7, LMNB2, LOXL1, LTF, MCM4, MGLL, MLF1, MMP9, MOK, MSH6, NFIB, NOP56, NR1H2, PAX5, PI3,
PLOD2, PLPBP, PNP, POLE2, PPAT, PSPC1, RAB4A, RAPGEF5, RARRES1, RPS6KA1, S100A2, S100A7, S100A8, SERPINE2, SLC16A3, SLC43A3, SLC47A1, SNRPB, STK24, SYNCRIP, TACC1, TACSTD2, TCTN1, TGFA, TGFBR2,
TM4SF1, TMEM70, TNC, UBE2C, ZMYM2
